# Increased/decreased drug resistance in hTERT-RPE1, Duocarmycin sa 1.0 nM

Organism: Homo sapiens
Source: BioGRID ORCS
Library: Toronto Knockout version 3 (TKOv3) (CRISPRn, knockout, Cas9)
Format: Pool, positive and negative selection
Genes scored: 17297
Analysis: DrugZ
Hit criterion: Score.1 (Z-score) < -3.0 OR Score.1 (Z-score) > 6.0
Study: Olivieri M (2020), PMID 32649862

KO of genes with a negative Z-score confers sensitivity to drug KO of genes with a positive Z-score confers resistance to drug

Hits (61):
- ERCC8 (ERCC excision repair 8, CSA ubiquitin ligase complex subunit): Z-score -11
- GTF2H5 (general transcription factor IIH subunit 5): Z-score -8.34
- BCL2L1 (BCL2 like 1): Z-score -7.68
- UVSSA (UV stimulated scaffold protein A): Z-score -7.66
- ERCC5 (ERCC excision repair 5, endonuclease): Z-score -6.63
- CAND1 (cullin associated and neddylation dissociated 1): Z-score -6.37
- USP7 (ubiquitin specific peptidase 7): Z-score -5.66
- RAD18 (RAD18 E3 ubiquitin protein ligase): Z-score -5.43
- STIP1 (stress induced phosphoprotein 1): Z-score -5.33
- TSC2 (TSC complex subunit 2): Z-score -5.18
- HMGCR (3-hydroxy-3-methylglutaryl-CoA reductase): Z-score -5.06
- RB1 (RB transcriptional corepressor 1): Z-score -5.05
- PKMYT1 (protein kinase, membrane associated tyrosine/threonine 1): Z-score -5.03
- KEAP1 (kelch like ECH associated protein 1): Z-score -4.98
- WHR1 (winged helix repair factor 1): Z-score -4.89
- AXIN1 (axin 1): Z-score -4.76
- HMGCS1 (3-hydroxy-3-methylglutaryl-CoA synthase 1): Z-score -4.63
- AMBRA1 (autophagy and beclin 1 regulator 1): Z-score -4.48
- CEBPB (CCAAT enhancer binding protein beta): Z-score -4.28
- CSNK1A1 (casein kinase 1 alpha 1): Z-score -4.27
- TAOK1 (TAO kinase 1): Z-score -4.26
- VPS37A (VPS37A subunit of ESCRT-I): Z-score -4.25
- MAP7D1 (MAP7 domain containing 1): Z-score -4.22
- ERCC6 (ERCC excision repair 6, chromatin remodeling factor): Z-score -4.18
- NF2 (NF2, moesin-ezrin-radixin like (MERLIN) tumor suppressor): Z-score -4.14
- XPA (XPA, DNA damage recognition and repair factor): Z-score -4.08
- TSC1 (TSC complex subunit 1): Z-score -3.98
- HSP90AB1 (heat shock protein 90 alpha family class B member 1): Z-score -3.8
- CYRIB (CYFIP related Rac1 interactor B): Z-score -3.79
- CBFB (core-binding factor subunit beta): Z-score -3.77
- ARNT (aryl hydrocarbon receptor nuclear translocator): Z-score -3.73
- CAB39 (calcium binding protein 39): Z-score -3.71
- FRYL (FRY like transcription coactivator): Z-score -3.63
- AIP (AHR interacting HSP90 co-chaperone): Z-score -3.6
- HSPA4 (heat shock protein family A (Hsp70) member 4): Z-score -3.59
- KIR3DL1 (killer cell immunoglobulin like receptor, three Ig domains and long cytoplasmic tail 1): Z-score -3.57
- MIDEAS (mitotic deacetylase associated SANT domain protein): Z-score -3.49
- RFWD3 (ring finger and WD repeat domain 3): Z-score -3.44
- CPEB4 (cytoplasmic polyadenylation element binding protein 4): Z-score -3.42
- CUL3 (cullin 3): Z-score -3.35
- POLK (DNA polymerase kappa): Z-score -3.35
- ACTB (actin beta): Z-score -3.33
- FKBPL (FKBP prolyl isomerase like): Z-score -3.3
- ELOF1 (elongation factor 1): Z-score -3.24
- HUS1 (HUS1 checkpoint clamp component): Z-score -3.21
- EXTL3 (exostosin like glycosyltransferase 3): Z-score -3.2
- SLC39A9 (solute carrier family 39 member 9): Z-score -3.18
- ATG9A (autophagy related 9A): Z-score -3.15
- SMAD4 (SMAD family member 4): Z-score -3.14
- CDKN2C (cyclin dependent kinase inhibitor 2C): Z-score -3.12
- MARCHF5 (membrane associated ring-CH-type finger 5): Z-score -3.11
- AHR (aryl hydrocarbon receptor): Z-score -3.1
- UBA3 (ubiquitin like modifier activating enzyme 3): Z-score -3.09
- FBXW7 (F-box and WD repeat domain containing 7): Z-score -3.09
- CCNF (cyclin F): Z-score -3.07
- ERCC1 (ERCC excision repair 1, endonuclease non-catalytic subunit): Z-score -3.05
- PDCD10 (programmed cell death 10): Z-score -3.05
- NPAS1 (neuronal PAS domain protein 1): Z-score -3.05
- DOHH (deoxyhypusine hydroxylase): Z-score 6.04
- PPP6C (protein phosphatase 6 catalytic subunit): Z-score 6.18
- MED12 (mediator complex subunit 12): Z-score 6.22

Cells: hTERT-RPE1 (Retinal Pigment Epithelium Cell Line)
Setup: Drug Exposure, 18 Days, Duocarmycin sa 1.0 nM
Phenotype: response to chemicals
